# CPC020 A375 6H-BRD-A50774520-10.0

Organism: Homo sapiens
Source: Enrichr library LINCS L1000 Chem Pert
Set type: genes differentially expressed after treatment with a drug or compound
Resource: https://clue.io/

Up-regulated or higher (105):
- AASS (aminoadipate-semialdehyde synthase)
- ABHD2 (abhydrolase domain containing 2, acylglycerol lipase)
- ACAN (aggrecan)
- ACO2 (aconitase 2)
- ADRA1A (adrenoceptor alpha 1A)
- AKAP8L (A-kinase anchoring protein 8 like)
- AKR1B1 (aldo-keto reductase family 1 member B)
- AOX1 (aldehyde oxidase 1)
- APOE (apolipoprotein E)
- AQP1 (aquaporin 1 (Colton blood group))
- ASRGL1 (asparaginase and isoaspartyl peptidase 1)
- AURKA (aurora kinase A)
- BAP1 (BRCA1 associated deubiquitinase 1)
- BCLAF1 (BCL2 associated transcription factor 1)
- BSPRY (B-box and SPRY domain containing)
- C11orf71 (chromosome 11 open reading frame 71)
- C6orf62 (chromosome 6 open reading frame 62)
- CACNG5 (calcium voltage-gated channel auxiliary subunit gamma 5)
- CAP2 (cyclase associated actin cytoskeleton regulatory protein 2)
- CASP6 (caspase 6)
- CBLL1 (Cbl proto-oncogene like 1)
- CCDC59 (coiled-coil domain containing 59)
- CCL25 (C-C motif chemokine ligand 25)
- CCND1 (cyclin D1)
- CCND2 (cyclin D2)
- CCR9 (C-C motif chemokine receptor 9)
- CDC45 (cell division cycle 45)
- CNMD (chondromodulin)
- COLGALT2 (collagen beta(1-O)galactosyltransferase 2)
- COPZ2 (coat protein complex I subunit zeta 2)
- CRKL (CRK like proto-oncogene, adaptor protein)
- DCUN1D4 (defective in cullin neddylation 1 domain containing 4)
- DDIT4 (DNA damage inducible transcript 4)
- DDX28 (DEAD-box helicase 28)
- DICER1 (dicer 1, ribonuclease III)
- DSG2 (desmoglein 2)
- ELAC2 (elaC ribonuclease Z 2)
- ELOVL5 (ELOVL fatty acid elongase 5)
- EPS8 (EGFR pathway substrate 8, signaling adaptor)
- ERG (ETS transcription factor ERG)
- ESR1 (estrogen receptor 1)
- EZH2 (enhancer of zeste 2 polycomb repressive complex 2 subunit)
- FBXL12 (F-box and leucine rich repeat protein 12)
- GABRB3 (gamma-aminobutyric acid type A receptor subunit beta3)
- GATA3 (GATA binding protein 3)
- GOLGB1 (golgin B1)
- GPR22 (G protein-coupled receptor 22)
- H4C4 (H4 clustered histone 4)
- HEMK1 (HemK methyltransferase 1, mitochondrial release factors N(5)-glutamine)
- HIGD1B (HIG1 hypoxia inducible domain family member 1B)
- HLTF (helicase like transcription factor)
- HNF4G (hepatocyte nuclear factor 4 gamma)
- HOMER2 (homer scaffold protein 2)
- HSP90B1 (heat shock protein 90 beta family member 1)
- HSPH1 (heat shock protein family H (Hsp110) member 1)
- ICOS (inducible T cell costimulator)
- IFNA2 (interferon alpha 2)
- IGHM (immunoglobulin heavy constant mu)
- IGLV6-57 (immunoglobulin lambda variable 6-57)
- ITGB3 (integrin subunit beta 3)
- ITGBL1 (integrin subunit beta like 1)
- JPT2 (Jupiter microtubule associated homolog 2)
- KHSRP (KH-type splicing regulatory protein)
- KLHL21 (kelch like family member 21)
- KNL1 (kinetochore scaffold 1)
- LAP3 (leucine aminopeptidase 3)
- LHX1 (LIM homeobox 1)
- LRPAP1 (LDL receptor related protein associated protein 1)
- MELK (maternal embryonic leucine zipper kinase)
- MNAT1 (MNAT1 component of CDK activating kinase)
- MPC2 (mitochondrial pyruvate carrier 2)
- MTERF3 (mitochondrial transcription termination factor 3)
- NABP1 (nucleic acid binding protein 1)
- NOSIP (nitric oxide synthase interacting protein)
- NPM1 (nucleophosmin 1)
- NR0B1 (nuclear receptor subfamily 0 group B member 1)
- NR0B2 (nuclear receptor subfamily 0 group B member 2)
- NR2F6 (nuclear receptor subfamily 2 group F member 6)
- NREP (neuronal regeneration related protein)
- OR2J3 (olfactory receptor family 2 subfamily J member 3)
- P4HA2 (prolyl 4-hydroxylase subunit alpha 2)
- PHGDH (phosphoglycerate dehydrogenase)
- PKP3 (plakophilin 3)
- PLCB3 (phospholipase C beta 3)
- PMAIP1 (phorbol-12-myristate-13-acetate-induced protein 1)
- PMP22 (peripheral myelin protein 22)
- PMPCA (peptidase, mitochondrial processing subunit alpha)
- PNLIPRP2 (pancreatic lipase related protein 2 (gene/pseudogene))
- PPP2R2D (protein phosphatase 2 regulatory subunit Bdelta)
- PPP6R1 (protein phosphatase 6 regulatory subunit 1)
- PRCP (prolylcarboxypeptidase)
- PTK2B (protein tyrosine kinase 2 beta)
- RARB (retinoic acid receptor beta)
- REEP5 (receptor accessory protein 5)
- REG1CP (regenerating family member 1 gamma, pseudogene)
- RFX5 (regulatory factor X5)
- RHOV (ras homolog family member V)
- RITA1 (RBPJ interacting and tubulin associated 1)
- SMNDC1 (survival motor neuron domain containing 1)
- ST3GAL6 (ST3 beta-galactoside alpha-2,3-sialyltransferase 6)
- SYK (spleen associated tyrosine kinase)
- SYNGR3 (synaptogyrin 3)
- TAF4 (TATA-box binding protein associated factor 4)
- TGFB2 (transforming growth factor beta 2)
- ZNF512B (zinc finger protein 512B)

Down-regulated or lower (34):
ASMT, ASS1, ATP2B1, BAHCC1, BBS10, BCL6, CARMIL1, CLCA2, CNIH1, CPNE6, CROCCP3, CSTF1, CXCR5, DAXX, DNAJB1, DUSP3, EBP, FKBP4, H2BC8, HPCAL4, HROB, JMJD6, KAZALD1, KIAA0509, LPGAT1,
METRN, MFSD1, SKP1, SSTR3, STAT5B, ZSCAN12, ZSCAN16, ZYX, ZZEF1
